arsenic trioxide homo sapiens gpl201 gse48441 chdir (part 1 of 2)
Homo sapiens, Enrichr library Drug Perturbations from GEO 2014

Study: GSE48441
Set type: genes differentially expressed after treatment with a drug or compound
Resource: http://www.ncbi.nlm.nih.gov/geo/

Up-regulated or higher (3995):
1810043H04RIK, A4GALT, AAAS, AAMP, AASS, AATF, ABCB11, ABCB9, ABCC1, ABCC2, ABCC4, ABCC8, ABCD1, ABCF1, ABCF2, ABCG2, ABHD2, ABI1, ABI2, ABL1, ABL2, ABLIM1, ABR, ABT1, ACADL,
ACAT2, ACHE, ACKR4, ACKR5, ACO1, ACO2, ACOT7, ACOT8, ACOT9, ACP2, ACP5, ACR, ACRV1, ACSBG1, ACSL1, ACSL5, ACSM3, ACTB, ACTC1, ACTG2, ACTL6A, ACTN1, ACTN2, ACTN3, ACTN4,
ACTR1A, ACTR3, ACVR1, ACVR1B, ACYP1, ACYP2, ADA, ADAM12, ADAM15, ADAM17, ADAM18, ADAM19, ADAM21P1, ADAM23, ADAM29, ADAM8, ADAM9, ADAMTS1, ADAMTS12, ADAMTS2, ADAMTS9, ADAP2, ADARB1, ADAT1, ADCY7,
ADCYAP1, ADD2, ADD3, ADGRB3, ADGRE1, ADGRE2, ADGRG2, ADGRL2, ADH1B, ADK, ADM, ADORA1, ADORA3, ADPRM, ADRA1B, ADRA1D, ADRB1, ADRB3, ADRM1, ADSS2, AEBP1, AFAP1, AFF1, AFF4, AGER,
AGFG1, AGO1, AGPAT1, AGPAT4, AGPS, AGR2, AGRP, AGTR1, AHCYL1, AHR, AHSA1, AIF1, AIM2, AIP, AIPL1, AK1, AK2, AKAP10, AKAP12, AKAP3, AKAP5, AKAP8, AKAP8L, AKR1B10, AKR7A3,
AKT3, AKTIP, ALAS1, ALDH1A2, ALDH1A3, ALDH2, ALDH9A1, ALG6, ALKBH1, ALLC, ALOX5, ALOXE3, ALX3, AMACR, AMELY, AMFR, AMMECR1, AMN, AMOTL2, AMPD1, AMPD3, AMY2B, ANAPC10, ANAPC2, ANGPT4,
ANGPTL2, ANKMY1, ANKRA2, ANKRD1, ANKRD11, ANKRD13C-DT, ANOS1, ANXA1, ANXA11, ANXA2, ANXA3, ANXA5, ANXA7, AOAH, AOC2, AP1B1, AP1G1, AP1S1, AP1S2, AP2B1, AP2S1, AP3B1, AP3M2, AP4E1, APBA3,
APBB1, APBB3, APC, APEX2, APLNR, APLP2, APOA2, APOBEC3B, APOBR, APOC4, APOD, APOOL, APP, AQP2, AQP3, AQP5, AQP8, AQP9, AR, ARAF, ARF1, ARF3, ARF4, ARF6, ARFGAP3,
ARFGEF1, ARFIP1, ARFRP1, ARG2, ARHGAP29, ARHGAP35, ARHGAP5, ARHGDIA, ARHGDIB, ARHGDIG, ARHGEF1, ARHGEF10, ARHGEF16, ARHGEF2, ARHGEF3, ARHGEF4, ARID1A, ARID3A, ARID3B, ARID4B, ARIH1, ARIH2, ARL1, ARL4A, ARL4D,
ARPC1A, ARPC1B, ARPC3, ARPC5L, ARPP21, ARR3, ARRB2, ARRDC1, ARSB, ARSD, ARTN, ASAP2, ASCL1, ASIC1, ASIC3, ASMTL, ASPA, ASPH, ASPN, ATF1, ATF2, ATF3, ATF4, ATF5, ATF6,
ATF6B, ATG12, ATG3, ATG5, ATG7, ATM, ATN1, ATOX1, ATP1B1, ATP1B2, ATP2A1, ATP2A2, ATP2B1, ATP2B2, ATP2B3, ATP2C1, ATP4B, ATP5F1E, ATP5ME, ATP5MJ, ATP5PF, ATP5PO, ATP6AP2, ATP6V0A1, ATP6V0A4,
ATP6V0B, ATP6V0C, ATP6V0E1, ATP6V1A, ATP6V1B2, ATP6V1C1, ATP6V1E1, ATP6V1F, ATP6V1G1, ATP8A2, ATRIP, ATRN, ATXN1, ATXN10, ATXN2, ATXN2L, ATXN3, ATXN7, AURKA, AVEN, AVIL, AXL, AZI2, AZIN1, AZU1,
B2M, B3GALNT1, B3GALT4, B3GNT2, B3GNT4, B4GALT5, B4GALT6, BABAM2, BACE1, BACE2, BACH1, BAG2, BAG3, BAG4, BAG6, BAIAP2, BAK1, BARX1, BATF, BATF3, BAZ1A, BAZ2A, BCAP29, BCAR3, BCHE,
BCKDHA, BCKDK, BCL10, BCL11A, BCL11B, BCL2, BCL2A1, BCL2L1, BCL2L10, BCL2L11, BCL2L14, BCL2L2, BCL7A, BCL7B, BCL7C, BCL9, BDKRB1, BDKRB2, BDNF, BECN1, BFAR, BHLHE40, BICRA, BIN2, BIRC3,
BIRC7, BLCAP, BLVRB, BMAL1, BMAL2, BMI1, BMP1, BMP10, BMP3, BMP7, BMP8B, BMPR2, BNIP2, BNIP3L, BPGM, BPI, BPNT1, BPTF, BRAF, BRD2, BRD3OS, BRD4, BRDT, BRF1, BRINP1,
BRPF1, BRWD1, BSN, BTBD1, BTF3, BTG1, BTG3, BTN2A1, BTRC, BUB1, BUB3, BUD23, BUD31, C11orf58, C17orf75, C1D, C1GALT1, C1orf21, C1QTNF1, C3AR1, C3orf18, C4orf46, C5AR1, C6, C6orf163,
C7, CA12, CA14, CA2, CA5B, CA6, CA7, CA8, CAB39, CABIN1, CACFD1, CACNA1E, CACNA1G, CACNA1I, CACNA2D3, CACNB1, CACNB3, CACYBP, CAD, CADPS, CALB1, CALB2, CALCOCO2, CALM1, CALM2,
CALU, CALY, CAMK2A, CAMK2B, CAMKK2, CAMLG, CAP1, CAP2, CAPN1, CAPN10, CAPN2, CAPN3, CAPN5, CAPN7, CAPNS1, CAPRIN1, CAPZA1, CAPZB, CARD9, CARS1, CASP4, CASP6, CASP7, CASP8, CASP9,
CASQ2, CASS4, CAV1, CBFB, CBL, CBLB, CBLC, CBR1, CBX1, CBX4, CBX5, CBX8, CCAR2, CCDC177, CCDC6, CCDC68, CCHCR1, CCKBR, CCL11, CCL23, CCL25, CCL27, CCL3, CCL5, CCL7,
CCL8, CCN1, CCN2, CCNA1, CCNB2, CCND3, CCNE2, CCNG1, CCNG2, CCNH, CCNI, CCNL1, CCNT1, CCPG1, CCR1, CCR7, CCR8, CCRL2, CCT6A, CCT7, CCT8, CD160, CD163, CD177, CD1D,
CD1E, CD24, CD244, CD247, CD28, CD2AP, CD2BP2, CD34, CD36, CD37, CD38, CD3E, CD40, CD44, CD48, CD5, CD53, CD55, CD58, CD59, CD5L, CD6, CD63, CD68, CD69,
CD7, CD72, CD79A, CD80, CD81, CD83, CD8A, CD9, CDA, CDC14A, CDC20, CDC23, CDC25B, CDC27, CDC37, CDC42, CDC42BPA, CDC42BPB, CDC42EP1, CDC42EP2, CDC42EP3, CDC5L, CDC73, CDH11, CDH12,
CDH13, CDH17, CDH4, CDH6, CDIP1, CDK12, CDK16, CDK17, CDK2AP1, CDK5, CDK5R1, CDK5R2, CDK5RAP1, CDK6, CDK7, CDK9, CDKL2, CDKL3, CDKN1A, CDKN2A, CDKN2A-AS1, CDKN2B, CDON, CDS1, CDX1,
CDY1, CDYL, CEACAM4, CEACAM7, CEBPB, CEBPG, CEL, CELA2B, CELA3A, CELA3B, CELF1, CELF2, CELP, CEMIP2, CEP70, CER1, CERT1, CES1, CETN3, CFAP20, CFH, CFHR2, CFL1, CGB7, CGGBP1,
CHAD, CHD1, CHD3, CHD4, CHEK2, CHERP, CHI3L1, CHI3L2, CHIC2, CHIT1, CHKA, CHML, CHMP1A, CHORDC1, CHRM2, CHRM3, CHRM4, CHRM5, CHRNA1, CHRNA3, CHRNA5, CHRNA6, CHRNB1, CHRNB2, CHRND,
CHRNE, CHRNG, CHST1, CHST11, CHST2, CHST3, CHST4, CHST5, CHST6, CHST7, CHUK, CIDEA, CILP, CKAP4, CKMT1A, CKMT2, CKS2, CLASRP, CLCA1, CLCA2, CLCF1, CLCN3, CLCN4, CLCN5, CLCNKB,
CLDN16, CLDN17, CLDN4, CLDN7, CLDN9, CLDND1, CLEC11A, CLEC18C, CLEC1B, CLEC2B, CLEC3B, CLEC4A, CLIC1, CLIP1, CLK3, CLN3, CLOCK, CLP1, CLPTM1, CLPX, CLSPN, CLTA, CMA1, CMAHP, CMAS,
CMKLR1, CMPK1, CNBP, CNGB1, CNGB3, CNIH1, CNN1, CNN2, CNNM4, CNOT2, CNOT3, CNOT4, CNOT7, CNOT8, CNPPD1, CNR2, CNTFR, CNTN1, CNTN2, CNTNAP1, CNTRL, COG5, COL15A1, COL17A1, COL18A1,
COL19A1, COL1A1, COL4A1, COL5A1, COL5A3, COL6A3, COL7A1, COLEC10, COPA, COPB1, COPE, COPS2, COPS3, COPS4, COPS5, COPS7A, COPS7B, COPS8, COPZ2, COQ7, CORIN, CORO1A, CORO1C, CORO2A, COX17,
COX5A, COX6A2, COX6C, COX7A2, COX7A2L, COX7B, COX8A, COXFA4, COXFA4L2, CPA1, CPA2, CPA3, CPB1, CPE, CPNE3, CPS1, CPSF1, CPSF6, CPT1B, CPT2, CRABP2, CRADD, CRBN, CRCP, CREB3,
CREBBP, CREBL2, CREM, CRHR1, CRIM1, CRISP1, CRK, CRKL, CRLF2, CRLF3, CRY1, CRYAB, CRYBB2, CRYGC, CRYZ, CSAD, CSF1, CSF2, CSF2RA, CSF3, CSN2, CSN3, CSNK1A1, CSNK1D, CSNK1E,
CSNK1G1, CSNK1G3, CSNK2A1, CSNK2B, CSPG4, CSRNP1, CSRNP2, CST4, CST7, CSTA, CSTF1, CSTF2, CSTF3, CTAGE1, CTDP1, CTLA4, CTNNA1, CTNNA3, CTNNAL1, CTNNBL1, CTNND2, CTNS, CTPS2, CTRC, CTSA,
CTSB, CTSD, CTSF, CTSG, CTSL, CTSO, CTSV, CTSW, CTTN, CUL1, CUL2, CUL3, CUL4A, CUL4B, CUL5, CUX1, CXCL1, CXCL11, CXCL2, CXCL8, CXCR3, CXXC1, CYB561D2, CYB5R1, CYB5R2,
CYB5R4, CYCS, CYP11A1, CYP1B1, CYP21A2, CYP24A1, CYP27B1, CYP2A13, CYP2F1, CYP2J2, CYP3A4, CYP4A22, CYP4B1, CYP4F11, CYSLTR2, CYTH2, CYTH3, CYTIP, DAB1, DAB2, DAD1, DAP3, DAPK3, DAPP1, DARS1,
DAZ3, DAZAP1, DAZAP2, DBF4, DBN1, DBT, DCAF7, DCK, DCLK1, DCP1A, DCSTAMP, DCTN1, DCTN2, DCTN3, DCTN6, DDB1, DDR2, DDX10, DDX11, DDX17, DDX21, DDX24, DDX39A, DDX3X, DDX3Y,
DDX41, DDX43, DDX5, DEAF1, DEDD, DEF6, DEFA4, DEFA5, DEFB126, DEFB4A, DEGS1, DEK, DENND2B, DFFA, DFFB, DGCR12, DGCR8, DGKA, DGKD, DGKQ, DHPS, DHRS3, DHRS9, DHTKD1, DHX8,
DIDO1, DIO3, DKK1, DKK3, DLG1, DLG5, DLGAP1, DLGAP2, DLL3, DLX2, DLX6, DMTF1, DMXL1, DNAAF11, DNAJA2, DNAJB1, DNAJB4, DNAJB5, DNAJB6, DNAJC1, DNAJC4, DNAJC7, DNAJC8, DNAL4, DNALI1,
DNASE1, DNASE1L1, DNASE2, DNM1L, DNM2, DNMT3B, DNTTIP2, DOC2A, DOC2B, DOCK1, DPF1, DPF2, DPF3, DPM1, DPYS, DPYSL3, DPYSL4, DR1, DRAP1, DRC5, DRC8, DRD1, DRG2, DSC2, DSE,
DSG1, DSG2, DSG3, DSPP, DST, DTNA, DTWD1, DUOX2, DUSP1, DUSP10, DUSP11, DUSP12, DUSP13B, DUSP14, DUSP2, DUSP4, DUSP5, DUSP6, DUSP8, DUX1, DVL3, DYNC1I1, DYNC1LI2, DYNLT1, DYRK1A,
DYSF, E2F2, E2F6, E4F1, EBNA1BP2, ECD, ECE1, ECEL1, ECM1, EDA, EDA2R, EDAR, EDDM3A, EDDM3B, EDIL3, EDNRA, EEA1, EEF1A1, EEF1E1, EEF2, EFEMP1, EFNA2, EFNA3, EFNA5, EFNB2,
EFNB3, EGFL8, EGLN1, EGR1, EGR2, EGR3, EGR4, EHD1, EHMT2, EID1, EIF1AY, EIF1B, EIF2AK2, EIF2B3, EIF2S1, EIF2S2, EIF3A, EIF3CL, EIF3D, EIF3H, EIF3I, EIF3K, EIF3M, EIF4A1, EIF4A2,
EIF4EBP1, EIF4G3, EIF4H, EIF5A2, ELANE, ELAVL2, ELAVL4, ELF2, ELF3, ELF4, ELK3, ELK4, ELL, ELL2, ELOA, ELOA2, ELOC, ELOVL4, EMC3, EMCN, EML2, EMP1, EMP2, EMP3, EN1,
EN2, ENDOU, ENG, ENO1, ENO2, ENOPH1, ENOX2, ENPP3, ENPP4, ENTPD1, ENTPD7, EP300, EPB41, EPB41L2, EPB41L3, EPB41L4A, EPHA2, EPHA3, EPHB1, EPHB6, EPHX1, EPM2A, EPN1, EPOR, EPS15,
EPS15L1, EPYC, ERAP2, ERBIN, ERCC1, ERCC3, ERCC4, ERCC6, ERCC8, ERH, ERO1B, ESM1, ESR1, ESRRG, ESS2, ETNK1, ETS1, ETS2, ETV5, ETV7, EVI2A, EVI5, EXO1, EXOC5, EXOG,
EXTL3, EYA4, EZR, F13A1, F2R, F2RL1, F2RL2, F3, F8, F8A3, F9, FA2H, FABP2, FABP3, FABP4, FABP5, FADD, FAF1, FAH, FAIM2, FAM131A, FAM162A, FAM168B, FAM193A, FAM215A,
FAM50A, FAM50B, FAM53C, FANCE, FANCI, FAP, FARS2, FAS, FASTK, FAT1, FBLN2, FBP1, FBP2, FBXL7, FBXO24, FBXO3, FBXO40, FBXO7, FCER1G, FCGR1CP, FCGR2A, FCGR2B, FCGR3B, FCMR, FCN2,
FCN3, FEM1B, FES, FEZ2, FFAR2, FGD1, FGF1, FGF12, FGF16, FGF17, FGF18, FGF20, FGF21, FGF23, FGF3, FGF9, FH, FHL1, FHL2, FHL3, FHL5, FHOD1, FILIP1L, FJX1, FKBP1A,
FKBP4, FKBP6, FKBP8, FKBPL, FKTN, FLII, FLJ44790, FLNA, FLOT1, FLOT2, FLRT1, FLT1, FMO1, FMO4, FMR1, FNTA, FOLH1, FOLR1, FOLR2, FOLR3, FOS, FOSB, FOSL1, FOSL2, FOXB1,
FOXF1, FOXI1, FOXJ2, FOXK2, FOXN1, FOXO3, FPGT, FRG1, FRK, FRS3, FRZB, FSCN1, FSHR, FSTL3, FTH1, FTLP3, FURIN, FUT3, FUT8, FXR1, FXR2, FXYD5, FXYD6, FYB1, FYCO1,
FYN, FZD1, FZD5, FZD6, FZD7, FZD9, G0S2, G3BP2, GAB2, GABARAP, GABARAPL2, GABBR1, GABBR2, GABPA, GABPB2, GABRA2, GABRA3, GABRD, GABRG2, GABRQ, GADD45A, GADD45B, GADD45G, GAGE12D, GAGE12F,
GAK, GALK2, GALNT2, GALNT4, GALR2, GAN, GAP43, GAPDHS, GARS1, GART, GAS2L1, GAS6, GAS8-AS1, GATA1, GATA2, GATB, GBA1, GBE1, GBF1, GBP2, GCA, GCDH, GCK, GCKR, GCLC,
GCLM, GCNT2, GCNT3, GCNT4, GDE1, GDF11, GDF15, GDF3, GDF9, GDI1, GEM, GET1, GET3, GFAP, GFPT1, GFPT2, GFRA1, GFRA3, GGA1, GGT1, GGT5, GH2, GHR, GHRHR, GIP,
GIPC1, GIPC3, GIT1, GIT2, GJA5, GJB3, GJB5, GJC1, GJD2, GKN1, GLA, GLI2, GLIPR1, GLRA3, GLRB, GLT8D2, GLTP, GM2A, GMCL1, GMFG, GMIP, GMPS, GNA11, GNA13, GNA14,
GNA15, GNAI1, GNAI2, GNAI3, GNAL, GNAS, GNB1, GNB1L, GNB2, GNB5, GNG11, GNG3, GNGT1, GNL1, GNPDA1, GNS, GOLGA2, GOLGA4, GOLGA6A, GOLGA7, GOLGA8B, GOLPH3, GOT2, GP1BA, GPA33,
GPC1, GPC2, GPD2, GPHRB, GPN3, GPR137B, GPR15, GPR161, GPR171, GPR176, GPR22, GPR27, GPR3, GPR31, GPR32, GPR37L1, GPR4, GPR42, GPR52, GPR6, GPR65, GPR68, GPR75, GPR87, GPR88,
GPRC5A, GPRC5D, GPS2, GPSM3, GRAP, GRAP2, GRB10, GRB14, GRB2, GREM1, GRIA1, GRID2, GRIK4, GRIN1, GRIN2B, GRIN2D, GRK1, GRK2, GRK3, GRK4, GRK5, GRK6, GRM1, GRM3, GRM4,
GRM5, GRM6, GRN, GRPR, GRSF1, GSDME, GSK3A, GSK3B, GSPT1, GSR, GSS, GSTA3, GSTM3, GTF2A1, GTF2A2, GTF2B, GTF2E2, GTF2F1, GTF2F2, GTF2H1, GTF2H2C_2, GTF2H5, GTF2IRD1, GTF3C1, GTF3C3,
GTF3C5, GTPBP2, GTPBP4, GUCA1A, GUCY1A2, GUCY1B1, GUCY1B2, GUK1, GYPA, GYPC, GYS1, GZMA, GZMB, GZMK, GZMM, H1-0, H1-1, H1-10, H1-2, H1-3, H1-5, H2AC11, H2AC16, H2AC19, H2AZ1,
H2BC11, H2BC12, H2BC12L, H2BC21, H2BC3, H2BC4, H2BC5, H2BC6, H2BC7, H2BC9, H3C11, H3C12, H3C4, H3C7, H3C8, H3P6, H4C13, H4C15, H4C2, H4C4, H4C5, H4C8, H6PD, HACD1, HACE1,
HAO2, HAPLN1, HARS1, HAS1, HAT1, HBA1, HBA2, HBEGF, HBG2, HBP1, HBS1L, HCCS, HCFC1, HCFC2, HCG9, HCN2, HCN4, HCRTR1, HDAC1, HDAC2, HDAC3, HDAC5, HDAC7, HDAC9, HDC,
HDGF, HDGFL3, HEBP1, HEBP2, HECA, HERC1, HERC5, HEXA, HEXB, HEY1, HEY2, HEYL, HGS, HHLA1, HIC1, HIF3A, HINT1, HIP1, HIPK2, HIVEP2, HK2, HLA-DPB1, HLA-DQB1, HLA-DRA, HLA-DRB5,
HLA-G, HLTF, HMGA1, HMGCLL1, HMGN4, HMGN5, HNRNPA2B1, HNRNPA3, HNRNPC, HNRNPD, HNRNPH1, HNRNPH2, HNRNPL, HOMER1, HOMER2, HOMER3, HOXA1, HOXA10, HOXA2, HOXA3, HOXA4, HOXA5, HOXA6, HOXA7, HOXB1,
HOXB2, HOXB3, HOXC10, HOXC13, HOXC5, HOXC6, HOXD4, HP1BP3, HPCAL1, HPD, HPRT1, HPS5, HPSE2, HR, HRAS, HRC, HRH1, HRH4, HRK, HS3ST3A1, HS3ST3B1, HSD11B1, HSD17B1, HSD17B14, HSF1,
HSF2, HSF2BP, HSP90AA1, HSP90AB1, HSPA13, HSPA14, HSPA1B, HSPA1L, HSPA2, HSPA4L, HSPA6, HSPA9, HSPB1, HSPB7, HSPB8, HSPBP1, HSPG2, HSPH1, HTATSF1, HTN1, HTN3, HTR1A, HTR1B, HTR1D, HTR2B,
HTR2C, HTR3A, HTRA2, HUNK, HUS1, HUWE1, HYAL4, IAPP, ICA1, ICAM1, ICAM2, ICAM4, ICAM5, ID2, IDH3A, IDH3B, IDS, IER2, IER3, IFI44, IFIH1, IFIT1, IFIT5, IFNA1, IFNA10,
IFNA5, IFNA7, IFNAR2, IFNB1, IFNGR2, IFRD1, IFT25, IGBP1, IGF1R, IGF2-AS, IGF2BP2, IGF2BP3, IGF2R, IGFBP1, IGFBP4, IGFBP6, IGHMBP2, IGSF1, IGSF6, IKBKE, IKBKG, IKZF1, IKZF2, IKZF4, IKZF5,
IL10RA, IL10RB, IL12RB2, IL13, IL15, IL16, IL17RA, IL18, IL18BP, IL18RAP, IL19, IL1R1, IL1RAPL1, IL22, IL24, IL27RA, IL2RA, IL2RB, IL2RG, IL32, IL33, IL33R, IL36A, IL36G, IL36R,
IL36RN, IL37, IL4, IL4R, IL6R, IL9R, ILF3, ILK, IMPA1, IMPDH1, INA, ING1, ING4, INHBC, INO80B, INPP1, INPP4A, INPP4B, INPP5A, INPP5E, INPP5K, INS, INSIG1, INSL6, INSM1,
INSR, INTS6, IP6K2, IQCJ-SCHIP1, IQGAP1, IRF3, IRF4, IRF7, IRF9, IRS1, IRS2, ISG20, ITGA2, ITGA2B, ITGA5, ITGA6, ITGA9, ITGAE, ITGAM, ITGAV, ITGB1BP1, ITGB5, ITGB6, ITM2B, ITPR1,
ITPR3, ITPRID2, ITSN1, ITSN2, JAG1, JAK1, JAK2, JPH3, JPT1, JRKL, JUNB, JUP, KALRN, KARS1, KAT6A, KAT6B, KAT7, KATNA1, KCMF1, KCNA1, KCNA10, KCNA4, KCNA5, KCNAB1, KCNC3,
KCNC4, KCNE5, KCNF1, KCNH1, KCNH2, KCNH4, KCNIP1, KCNIP2, KCNJ1, KCNJ12, KCNJ14, KCNJ2, KCNJ9, KCNK1, KCNK12, KCNK13, KCNK3, KCNK5, KCNK7, KCNMB1, KCNMB2, KCNMB3, KCNMB4, KCNS3, KCNV1,
KDELR1, KDM3B, KDM5A, KDM5B, KDM5C, KDM5D, KDM6A, KDR, KDSR, KEAP1, KHSRP, KIAA1755, KIF11, KIF13A, KIF13B, KIF15, KIF20B, KIF23, KIF24, KIF2A, KIF3C, KIF4A, KIF5A, KIF5B, KIFAP3,
KIFC3, KIN, KIR2DL1, KIR2DL3, KIR2DL4, KIR2DS1, KIR2DS5, KISS1, KIT, KLC1, KLC2, KLF10, KLF13, KLF2, KLF4, KLF5, KLF6, KLF9, KLHL12, KLHL2, KLHL20, KLHL3, KLHL41, KLK1, KLK12,
KLK14, KLK2, KLK3, KLK5, KLK8, KLRA1P, KLRD1, KLRK1, KMT2D, KMT5A, KPNA1, KPNA2, KPNA3, KPNA4, KPNA5, KPNA6, KRAS, KRIT1, KRT1, KRT10, KRT12, KRT15, KRT19, KRT2, KRT32,
KRT35, KRT36, KRT37, KRT38, KRT5, KRT7, KRT75, KRT83, KRT85, KRTAP1-1, KRTAP1-3, KRTAP2-4, KRTAP5-8, KRTAP5-9, KTN1, KXD1, KYNU, L1CAM, LAGE3, LALBA, LAMA2, LAMB1, LAMB3, LAMC3, LAMP2,
LAMP3, LAMTOR3, LAMTOR5, LANCL1, LAPTM4A, LAPTM4B, LAPTM5, LARGE1, LARP4, LASP1, LAT2, LCE2B, LCK, LCOR, LCP1, LCT, LDB1, LDOC1, LEF1, LEFTY1, LEFTY2, LEPR, LEPROT, LGALS1, LGALS13,
LGALS3, LGALS4, LGALS9, LGMN, LGR4, LHB, LHFPL6, LHPP, LHX1, LHX5, LIF, LIG3, LILRA6, LILRB1, LILRB4, LILRP2, LIMD1, LIMK1, LIMS1, LINC00474, LINC00597, LINC01558, LIPE, LIPF, LIPT1,
LLGL1, LMAN1, LMAN1L, LMCD1, LMNA, LMO1, LMO2, LMO3, LMO7, LNPEP, LOC100093631, LOC100294020, LOC100510692, LOC388796, LOC399904, LOC51145, LOC727787, LOC728269, LOC729966, LOC81691, LORICRIN, LOXL2, LPAR2, LPP, LPXN,
LRAT, LRCH4, LRP6, LRRC2, LRRC3B, LRRFIP1, LRRFIP2, LSM1, LSM8, LTB4R, LTB4R2, LTBP1, LTBP2, LTBP3, LTBP4, LTBR, LTK, LUC7L3, LUM, LUZP4, LVRN, LY6D, LY6G6C, LY6G6D, LY6H,
LY86, LYN, LYPD1, LYPD3, LYPLA1, LYPLA2, LYST, LYVE1, LYZL6, LZTS1, M6PR, MAB21L1, MAB21L2, MACF1, MAD2L1, MADD, MAFB, MAFF, MAFG, MAFK, MAG, MAGEA2B, MAGEB1, MAGEB2, MAGEC1,
MAGEL2, MAGI1, MAGOH, MAK, MALT1, MAML1, MAMLD1, MAN1C1, MAN2A1, MAN2A2, MAN2B1, MAOA, MAP1A, MAP1LC3B, MAP2, MAP2K1, MAP2K2, MAP2K3, MAP2K4, MAP2K5, MAP3K10, MAP3K11, MAP3K14, MAP3K3, MAP3K4
